Gene set: GSE101657 KetogenicDiet Mm Kidney
Species: Homo sapiens
Database: Enrichr library Diabetes Perturbations GEO 2022
Study: GSE101657
Set type: genes differentially expressed in disease samples or models against controls
Resource: https://appyters.maayanlab.cloud/#/Gene_Expression_T2D_Signatures

Up-regulated or higher (154):
ADIG, ALOX15, APOC2, ASPN, B4GALNT4, BATF3, BEX1, BEX2, BMP8A, C9, CD79A, CDKN2B, CFD, CIDEA, CLDN23, CLEC4D, CLIC6, CNTN4, CORIN, CTNND2, CXCL13, CYB5R2, CYTL1, DDI2, DNAAF3,
EFHC1, EFNA3, EFS, EGFL6, ELMOD1, ELOVL3, ENHO, ENTPD3, ERP27, FASN, FBXO2, FBXO27, FGFBP1, GEM, GNG7, GPR39, GRHL3, HEPHL1, HSD3B1, HTR3A, HTR4, HTRA3, ICOS, IGFBP6, IL12RB2,
ITGA11, KCND2, KCNG2, KISS1R, KRT15, KRT5, LGI4, LHFPL1, LMOD3, LPO, LRGUK, LRIT2, LRRC18, LRRC23, LRRC73, LRTM2, LYPD2, LYSMD2, MACC1, MAMDC2, MBL2, MCHR1, MEOX2, MFRP, MFSD2A,
MRAP, MSLN, MSR1, MYOC, MZB1, NALCN, NEK5, NLRP10, OMD, ORM1, OTOP1, OTOS, P2RY13, PATL2, PCDH11X, PCDHA2, PCDHAC2, PCDHB12, PCDHB8, PCOLCE2, PCP4, PENK, PLA2G4C, POPDC2, PPP3R2,
PROCR, PRSS12, PRSS57, PSCA, PTGS2, RARRES1, RASEF, RBP4, REM2, RIMBP3, RNASE6, ROS1, SAXO1, SCARA3, SCT, SCX, SH2D1A, SIX1, SLC14A2, SLC24A5, SLC25A2, SLC25A29, SLC6A12, SLC7A10, SLITRK6,
SLURP1, SMIM9, SPRR1A, SPTSSB, SYT1, SYTL1, TDRD1, THRSP, TIMD4, TLR5, TMEM100, TMEM156, TMEM179, TMEM54, TMOD1, TNFRSF9, TPBGL, TRIM31, TRNP1, TRPV6, UCP1, UPK1B, UPK2, UPK3A, VASH1,
WNT11, WNT7B, WNT8A, ZDBF2
